Gene set: PAOX
Species: Homo sapiens
Database: Harmonizome dataset CM4AI KOLF21J CRISPRi Gene Perturbation Atlas
Description: polyamine oxidase (exo-N4-amino).  (NCBI Entrez Gene Database, 196743)
Set type: gene perturbation
Association: gene-gene perturbation associations by differential expression of gene A following perturbation of gene B
Measurement: gene expression by RNA-seq

Increased expression (181):
IL21R, FUT6, FOLR1, UPK3A, OR10AG1, NMUR1, NUTM2A, PRSS57, SQOR, C2CD4B, ANKS4B, STX11, PTPRQ, SCEL, LIPK, SYT15, OR2T8, PLA2G5, PAEP, OR7A17, HBM, BHMT2, GSC, SETSIP, NR0B1,
C7, PF4V1, PLA2G1B, KL, CSAG1, CHRDL2, IRX5, PNPLA1, ANXA2R, METTL21C, FGF3, SAMD11, CHRNA10, ABCA4, TMEM72, S100B, TRIM74, TMCO2, FAM167A, ARID3C, MSX2, GJA3, SLC22A16, RAET1G, ABCA8,
RLBP1, PCDHA7, TUBA3E, CLDN2, NXPE2, SCN2B, IGFL2, SP7, TAL2, TYRP1, PLCH2, CFAP45, SLC45A2, CASP5, PDIA2, TLR6, SCGB3A1, RSPH6A, CD1C, BSND, DAO, PDK4, SULT1E1, ITGB7, CCN5,
TBATA, COL6A5, LORICRIN, EIF2S3B, GML, MT3, PCDHGB1, GLOD5, CTAGE9, SCNN1B, MAGED4B, CRHBP, GOLGA8J, SRD5A2, C22orf31, LMX1A, MEPE, WNT10B, PLPP4, PLAAT2, LHX5, IBSP, CA5A, NT5C1B, CXCR6,
AQP6, AQP8, TRIM31, CARD6, SCN3A, CARNS1, OR1C1, FUT5, MT1B, PATE2, MYPN, MYL10, FOXP3, LRRC31, WDFY4, IQCF1, FOSB, POF1B, RGSL1, TRPC7, ACER1, PCDHGB5, MAGEA12, SCGB1A1, BMX,
KRT17, CIDEA, SLC35D3, TMEM86A, DCAF7, SART1, JHY, ZNF121, SLC13A3, LURAP1, KYNU, SPMIP2, ATXN2L, CCDC71L, STRN3, SH3D19, KCNS3, WDR74, C11orf24, RUFY4, ABCC2, DPP6, GKAP1, TMEM167A, UHMK1,
CSF2RA, UCHL3, TLK1, COX5A, E2F1, NR1D2, RAB11FIP3, SPRED2, CFAP276, ESPNL, PLCE1, ZNF75A, OAZ3, PDZRN4, SLC22A13, SLITRK1, EXOSC8, IL17C, MCAM, MXD4, TEAD2, FAIM, LEF1, SYMPK, NBEAL2,
RND1, PIK3R2, HMCN1, ABL1, GHITM, DNAH11

Decreased expression (95):
- PHOX2A (paired like homeobox 2A)
- SNTN (sentan, cilia apical structure protein)
- KISS1R (KISS1 receptor)
- PGAM2 (phosphoglycerate mutase 2)
- ULBP3 (UL16 binding protein 3)
- WDR93 (WD repeat domain 93)
- SMKR1 (small lysine rich protein 1)
- MAEL (maelstrom spermatogenic transposon silencer)
- ACTR3C (actin related protein 3C)
- POTEI (POTE ankyrin domain family member I)
- SPMIP10 (sperm microtubule inner protein 10)
- GRAPL (GRB2 related adaptor protein like)
- CDCP2 (CUB domain containing protein 2)
- LPA (lipoprotein(a))
- C11orf87 (chromosome 11 open reading frame 87)
- LOC114841035 (uncharacterized LOC114841035)
- OR10A2 (olfactory receptor family 10 subfamily A member 2)
- OR52P1 (olfactory receptor family 52 subfamily P member 1 (gene/pseudogene))
- NXPH4 (neurexophilin 4)
- PCDHB10 (protocadherin beta 10)
- GLYATL1B (glycine-N-acyltransferase like 1B)
- ERFE (erythroferrone)
- KRT80 (keratin 80)
- SPATA31G1 (SPATA31 subfamily G member 1)
- ARHGAP20 (Rho GTPase activating protein 20)
- SMPD3 (sphingomyelin phosphodiesterase 3)
- CDH22 (cadherin 22)
- GRIN1 (glutamate ionotropic receptor NMDA type subunit 1)
- SV2C (synaptic vesicle glycoprotein 2C)
- LAMB3 (laminin subunit beta 3)
- PSTPIP1 (proline-serine-threonine phosphatase interacting protein 1)
- ALDH1A1 (aldehyde dehydrogenase 1 family member A1)
- PLA2G2A (phospholipase A2 group IIA)
- TMEM220 (transmembrane protein 220)
- MEX3B (mex-3 RNA binding family member B)
- IDUA (alpha-L-iduronidase)
- SLC30A10 (solute carrier family 30 member 10)
- BIRC6 (baculoviral IAP repeat containing 6)
- VGLL4 (vestigial like family member 4)
- CIAO3 (cytosolic iron-sulfur assembly component 3)
- NTAN1 (N-terminal asparagine amidase)
- CRYM (crystallin mu)
- SUSD2 (sushi domain containing 2)
- TTC1 (tetratricopeptide repeat domain 1)
- FBXO5 (F-box protein 5)
- UBE2QL1 (ubiquitin conjugating enzyme E2 QL1)
- TBC1D32 (TBC1 domain family member 32)
- TUBA1B (tubulin alpha 1b)
- MORN4 (MORN repeat containing 4)
- PCDHGC3 (protocadherin gamma subfamily C, 3)
- GEMIN2 (gem nuclear organelle associated protein 2)
- EIF4A3 (eukaryotic translation initiation factor 4A3)
- DOK4 (docking protein 4)
- HCFC2 (host cell factor C2)
- FAM110A (family with sequence similarity 110 member A)
- SKIL (SKI like proto-oncogene)
- COPS3 (COP9 signalosome subunit 3)
- RWDD2B (RWD domain containing 2B)
- TESK1 (testis associated actin remodelling kinase 1)
- RGPD5 (RANBP2 like and GRIP domain containing 5)
- PGGT1B (protein geranylgeranyltransferase type I subunit beta)
- PRRX2 (paired related homeobox 2)
- EPHA10 (EPH receptor A10)
- MLIP (muscular LMNA interacting protein)
- RTL8C (retrotransposon Gag like 8C)
- DEK (DEK proto-oncogene)
- KCNK7 (potassium two pore domain channel subfamily K member 7)
- CYP2J2 (cytochrome P450 family 2 subfamily J member 2)
- RASSF6 (Ras association domain family member 6)
- SLX4 (SLX4 structure-specific endonuclease subunit)
- HSPA1L (heat shock protein family A (Hsp70) member 1 like)
- C1orf116 (chromosome 1 open reading frame 116)
- SULT1A2 (sulfotransferase family 1A member 2)
- CYBA (cytochrome b-245 alpha chain)
- HLA-B (major histocompatibility complex, class I, B)
- VANGL2 (VANGL planar cell polarity protein 2)
- MEF2C (myocyte enhancer factor 2C)
- AFF1 (ALF transcription elongation factor 1)
- UCHL1 (ubiquitin C-terminal hydrolase L1)
- STRAP (serine/threonine kinase receptor associated protein)
- CDH9 (cadherin 9)
- RIMS1 (regulating synaptic membrane exocytosis 1)
- CMIP (c-Maf inducing protein)
- SELENOV (selenoprotein V)
- RNF130 (ring finger protein 130)
- GSTT2B (glutathione S-transferase theta 2B)
- GPX2 (glutathione peroxidase 2)
- CSNK2A1 (casein kinase 2 alpha 1)
- BZW1 (basic leucine zipper and W2 domains 1)
- SNAPC2 (small nuclear RNA activating complex polypeptide 2)
- MAML1 (mastermind like transcriptional coactivator 1)
- OXCT2 (3-oxoacid CoA-transferase 2)
- TRAPPC10 (trafficking protein particle complex subunit 10)
- TRIM38 (tripartite motif containing 38)
- SRD5A1 (steroid 5 alpha-reductase 1)
